Gene set: CPC017 A549 24H-rev-5901-10.0
Species: Homo sapiens
Database: Enrichr library LINCS L1000 Chem Pert
Set type: genes differentially expressed after treatment with a drug or compound
Resource: https://clue.io/

Up-regulated or higher (52):
ACTL7A ADGRE5 ALOX5AP ATF5 ATP2B3 CAPN10 CDHR1 CEP76 CHML CNOT6 COCH CPA2 CPD CYP2A7P1 DBI DDAH1 DDX4 DECR2 DEFB1 DSP EAF2 EID1 ELK4 ERLIN1 FBXO21
GATA1 GNA11 HHLA1 ITGA4 ITGB2 KCNA2 KDM3A KLHL22 KLHL27 KRT31 NPR2 OR10J1 PGAM1 PKLR POU3F2 RMC1 SIGLEC8 SPICE1 SYNRG TBC1D1 TCTN1 TJAP1 TM2D3 TNFAIP8 UBE2C
ZNF10 ZNF493

Down-regulated or lower (27):
KHDRBS3, CCR3, CDIP1, FGFR2, EHD1, CAPRIN2, SLC35F2, UBE3C, CCNB1, NTRK2, ZNF821, CLN5, IL13RA1, EAPP, R3HCC1L, RAI14, GPRASP3, BMP7, FUS, DYNLL1, CHL1, KAT7, AK2, DNAAF2, BAZ2A,
C6orf47, PRY
